Gene set: BRD-K37687095_AZD-8330_A375_24_h_0.12_um
Species: Homo sapiens
Database: Harmonizome dataset LINCS L1000 CMAP Signatures of Differentially Expressed Genes for Small Molecules
Set type: small molecule perturbation
Association: gene-small molecule associations by differential expression of gene following small molecule perturbation
Measurement: gene expression by L1000 assay

Increased expression (62):
- DENND2D (DENN domain containing 2D)
- TNNT1 (troponin T1, slow skeletal type)
- ASS1 (argininosuccinate synthase 1)
- IFITM1 (interferon induced transmembrane protein 1)
- NR3C1 (nuclear receptor subfamily 3 group C member 1)
- TNS3 (tensin 3)
- OAS1 (2'-5'-oligoadenylate synthetase 1)
- HLA-DPA1 (major histocompatibility complex, class II, DP alpha 1)
- GPNMB (glycoprotein nmb)
- PTGER4 (prostaglandin E receptor 4)
- SNN (stannin)
- LYPD1 (LY6/PLAUR domain containing 1)
- SEMA3B (semaphorin 3B)
- HPGD (15-hydroxyprostaglandin dehydrogenase)
- LY6E (lymphocyte antigen 6 family member E)
- CX3CR1 (C-X3-C motif chemokine receptor 1)
- MSLN (mesothelin)
- TNFAIP2 (TNF alpha induced protein 2)
- PLEKHM1 (pleckstrin homology and RUN domain containing M1)
- SPP1 (secreted phosphoprotein 1)
- TNFSF10 (TNF superfamily member 10)
- BST2 (bone marrow stromal cell antigen 2)
- TST (thiosulfate sulfurtransferase)
- TRIM22 (tripartite motif containing 22)
- EVI2A (ecotropic viral integration site 2A)
- HLA-DRA (major histocompatibility complex, class II, DR alpha)
- C1RL (complement C1r subcomponent like)
- IFIT3 (interferon induced protein with tetratricopeptide repeats 3)
- NMU (neuromedin U)
- IFI44L (interferon induced protein 44 like)
- CEBPD (CCAAT enhancer binding protein delta)
- MX2 (MX dynamin like GTPase 2)
- ANXA4 (annexin A4)
- C1R (complement C1r)
- VCAN (versican)
- ST6GALNAC2 (ST6 N-acetylgalactosaminide alpha-2,6-sialyltransferase 2)
- WT1 (WT1 transcription factor)
- HNMT (histamine N-methyltransferase)
- 1060P11.3
- IRF9 (interferon regulatory factor 9)
- IFI6 (interferon alpha inducible protein 6)
- MDK (midkine)
- IFIT1 (interferon induced protein with tetratricopeptide repeats 1)
- NUPR1 (nuclear protein 1, transcriptional regulator)
- HERC6 (HECT and RLD domain containing E3 ubiquitin protein ligase family member 6)
- AKR1C3 (aldo-keto reductase family 1 member C3)
- DARS1 (aspartyl-tRNA synthetase 1)
- PRUNE2 (prune homolog 2 with BCH domain)
- PF4 (platelet factor 4)
- EDN1 (endothelin 1)
- ISG15 (ISG15 ubiquitin like modifier)
- CCNF (cyclin F)
- RSAD2 (radical S-adenosyl methionine domain containing 2)
- ADD3 (adducin 3)
- CFB (complement factor B)
- PTN (pleiotrophin)
- SOX2 (SRY-box transcription factor 2)
- CHN1 (chimerin 1)
- PDGFC (platelet derived growth factor C)
- CASP1 (caspase 1)
- VCAM1 (vascular cell adhesion molecule 1)
- AMPH (amphiphysin)

Decreased expression (41):
STEAP1, COL4A2, GAL, ENO1, HES1, G0S2, MAP2K3, ADRB2, SERPINE2, IER3, CREM, KRT18, KRT5, FOSL1, CD55, SLCO4A1, ATP1B3, DUSP5, ITGA6, UAP1, CEMIP2, KRT6B, MT1X, SCML1, LTF,
PERP, STX1A, MT1F, CCND1, DKK1, CCDC86, PHLDA2, NFIB, MT1G, S100A2, MMP1, SFN, ELL2, DSP, FABP5, IGFBP3
